Organism: Mus musculus
Source: Enrichr library HDSigDB Mouse 2021
Set type: gene signatures collected for Huntington's disease research
Resource: https://www.hdinhd.org/

Genes (42):
- Ly6d (lymphocyte antigen 6 family member D)
- Pglyrp1 (peptidoglycan recognition protein 1)
- Slpi (secretory leukocyte peptidase inhibitor)
- Itga2b (integrin alpha 2b)
- Tmem223 (transmembrane protein 223)
- Il1b (interleukin 1 beta)
- Lcn2 (lipocalin 2)
- Dync1h1 (dynein cytoplasmic 1 heavy chain 1)
- Lbh (limb-bud and heart)
- Slc25a22 (solute carrier family 25 (mitochondrial carrier, glutamate), member 22)
- Clec1b (C-type lectin domain family 1, member b)
- Scx (scleraxis scleraxis bHLH transcription factor)
- Cd79b (CD79B antigen)
- Treml1 (triggering receptor expressed on myeloid cells-like 1)
- Cirbp (cold inducible RNA binding protein)
- Cmtm8 (CKLF-like MARVEL transmembrane domain containing 8)
- Tmem94 (transmembrane protein 94)
- Cnksr3 (Cnksr family member 3)
- S100a8 (S100 calcium binding protein A8 (calgranulin A))
- Prrc2a (proline-rich coiled-coil 2A)
- Srrm2 (serine/arginine repetitive matrix 2)
- Des (desmin)
- Rc3h2 (ring finger and CCCH-type zinc finger domains 2)
- Angptl4 (angiopoietin-like 4)
- Ucp3 (uncoupling protein 3 (mitochondrial, proton carrier))
- Junb (jun B proto-oncogene, AP-1 transcription factor subunit)
- Zfp36 (zinc finger protein 36)
- Ddc (dopa decarboxylase)
- Grm1 (glutamate receptor, metabotropic 1)
- Fcrla (Fc receptor-like A)
- Arhgap9 (Rho GTPase activating protein 9)
- Gchfr (GTP cyclohydrolase I feedback regulator)
- Snai3 (snail family zinc finger 3)
- Fcmr (Fc fragment of IgM receptor)
- Mpig6b (megakaryocyte and platelet inhibitory receptor G6b)
- Cxcl14 (C-X-C motif chemokine ligand 14)
- Ltf (lactotransferrin)
- Sart1 (squamous cell carcinoma antigen recognized by T cells 1)
- Fxr2 (FMR1 autosomal homolog 2)
- S100a9 (S100 calcium binding protein A9 (calgranulin B))
- Bcat2 (branched chain aminotransferase 2, mitochondrial)
- Akap1 (A kinase anchor protein 1)

Gene list: Genes Up-Regulated In HDACi 106 Changed Genes In Heart Of WT Mice GSE10745
Study: GSE10745
